# CPC005 HA1E 6H-wortmannin-10.0

Organism: Homo sapiens
Source: Enrichr library LINCS L1000 Chem Pert
Set type: genes differentially expressed after treatment with a drug or compound
Resource: https://clue.io/

Up-regulated or higher (81):
CTSB CGREF1 CPS1 CASP6 PMPCA NEUROG3 ATP2C1 FOSL2 DENR ITGA5 ATF2 HBB APEH KLHL9 CRYGB ALG12 CHRNG CAPN10 MTHFR UBE2C RBMS1 PPARG WWC2 ITGB3 PAGR1
MBNL1 SPAG7 PRAF2 TLCD3A GBE1 ATP6V0E1 MTCL1 AK2 MPC2 PNLIPRP2 ACTG1 ARHGAP33 ANK2 ST3GAL6 CLEC4A DENND3 COL1A1 ARL3 CASC3 EPHB1 AGK PGM1 PSMD9 CTSL AHCYL2
MISP CSF3R HK1 CCNA2 GTF2H3 CCKBR ADAM11 DHRS12 EPHA3 XRCC4 GCAT AGL CAPN1 LOC100499177 ITPR1 BIRC2 SPACA9 ALOX5AP DNAH6 PTK2B CCDC15 NR2F6 AP2S1 CEBPD HIP1R
VWA7 ANKRD2 RARB PKP3 NRXN3 COMMD4

Down-regulated or lower (89):
ABCA5, ABCB6, ABCG1, ABHD6, ACKR4, ACTL7B, ACTL8, ADGRB1, ADH5, AHNAK, AMOT, AP1M2, APC2, APMAP, APOOL, ARHGAP26, ASF1A, BAHD1, BATF, BSPRY, BTF3P11, BTG3, CALCB, CBFA2T2, CCNF,
CDC14A, CDC40, CDH6, CEP112, CHD3, CHD7, CLTA, CNIH1, CNN3, COASY, COL11A2, COX7C, CPA1, CPA2, CRELD1, DNAJC6, DPP6, DPY19L2P2, DVL1, EBF2, EED, EPB41L2, FAM120A, GFRA2, GRM2,
HEBP1, HES1, HGF, HLA-DMA, HOMER2, IGFALS, KCND3, KIAA0509, LINC01565, LMO4, LPGAT1, MPP3, NAXD, NCAPD2, NPAS2, NPM1, NPM3, NREP, OR7E47P, PKLR, PLXNA1, PPP6R1, PRDM16, PSME4, RGS2,
SH3BP5, SIKE1, SMYD3, TAF6, TMCO1, TRMT5, UBE3B, WNT7A, WSB2, XPNPEP2, YRDC, ZNF821, ZNF862, ZNF91
